# A-Netherlands-602-2009(H1N1)_7Hour_None_GSE40844

Organism: Homo sapiens
Source: Harmonizome dataset GEO Signatures of Differentially Expressed Genes for Viral Infections
Set type: virus perturbation
Association: gene-virus associations by differential expression of gene following viral infection
Measurement: gene expression by microarray

Increased expression (300):
TMEM17, PCDHAC1, DEFB123, TTTY5, LOC286382, SLC9A5, FAM20A, APBA2, KIRREL2, PGR, NTSR1, UBASH3A, MATK, LOC388242, SLC8A3, KRT34, GPR85, SMARCA5, LOC100131510, SERPINE3, PKLR, IRF8, PITX2, CRISP2, OR4K1,
SLITRK4, PODNL1, GNB5, TYRP1, CD209, CHRDL2, DOCK8-AS1, UBE2L3, HSPA12B, SPAM1, KIAA1661, STAC2, ITPRIPL1, NXF5, CD93, GOLGA6L6, CYP4F11, ARLN, APOA1, VIL1, PPP1R17, GP5, HTR2C, HPX, HCLS1,
KCNN1, SFTA3, SBSPON, OR51E1, CH25H, MTCL2, FCGR3B, ASH1L-AS1, HPN, SLC16A10, JAML, SERTAD4-AS1, NUFIP2, FAM228A, ZNF287, ZC3H6, LOC100130456, VENTXP1, SLC17A6, CTXN3, NPAS4, MMEL1, CCDC172, FLJ40288, PNOC,
PAPOLB, RASSF8, INSL5, CRTAM, SGSM1, C1orf94, LOC100289098, LOC100130924, MGAM, LHX9, RSU1, PSMD11, LGALS13, BEND5, ATP6V1B1, FDCSP, CCR1, OR4K17, NR5A1, MGAT3, SPHKAP, SHCBP1L, AASDH, MYO1G, EMCN,
SOX10, GGT8P, MX2, FAM161A, SLC16A13, GRIK1-AS2, HSPB3, MAGEC3, AMH, C8A, LOC100506271, LPAL2, FLJ38379, ANKS4B, ADAMTS18, NPHS1, MSC, RAB42, NLGN4Y, NCKAP1L, HSD17B12, ASCL1, ARID5B, LOC100287704, SLC6A20,
FABP2, NRAP, PGLYRP2, HEPN1, PPP2R2B, ABCC11, UGT3A2, LGALS7B, RNF152, KLHDC7B, DOK6, KLRA1P, PPM1L, IFNB1, DMRT2, POPDC2, ID2, DEPTOR, CTNNA2, LOC728637, ZNF33A, IRF9, KCNJ2-AS1, CDKN2B, LRRC71,
HOXA4, LOC646471, PCDH15, ADGRV1, TCFL5, LOC100128816, TLR7, RNF183, LOC100129449, MKX, SOX30, LOC100130256, XKR4, MCF2L2, CDKN1B, DUXAP10, DEFB1, NPVF, LOC100506844, ZNF480, WNT6, ANKRD50, UBE2U, LOC100506929, AXIN2,
CCDC170, MAPK4, GPR55, PRPH2, LOC100506526, SAXO1, FAM169BP, XKRYP7, PKHD1L1, CATR1, CHRNG, MAF, PLEKHH1, FGF23, NUPR2, KIAA1614, SIRT5, FGF6, HRC, SAP30, FCGR2A, ZBP1, C1orf53, REV1, EDNRB,
NDST4, ZBTB10, GPR31, CACNG1, NAT1, LINC00189, TTTY23, SCN10A, CAND2, METTL21C, CDHR5, SLC15A1, ZNF114, SEPTIN4, EPO, C9, SLCO2B1, LOC100132004, CYP8B1, LILRA2, LOC100131860, LOC283701, KRT37, ACY3, DDX25,
SLC51B, NMRK2, CYP27A1, NEU2, CLDN19, PABIR1, XAF1, CD300LF, CRYBA1, PGCKA1, CTNNA3, RRAGD, C20orf202, SPRN, RS1, CRYAA, VN1R3, PIP5KL1, NR4A3, ADRB1, C1QTNF7, TMEM132B, PCDHB5, ZEB2, FKBP14,
CCL3L3, OR1C1, BAMBI, PIP5K1B, CREB5, BRIP1, REG1A, ARHGAP6, COXFA4L3, WDR49, ESRRB, NR2E1, APOB, LOC285740, ADRA2B, SLCO1C1, NODAL, KCNH4, MZB1, NAA16, LOC541467, LCN6, DRAXIN, RAB5A, IFIT2,
EPHA5, PPIL6, TMEM14EP, TEDDM1, TMEM72, CCL5, FAM117A, HOXC5, CCDC144A, CD84, ST20-AS1, CRYAB, UNC13C, KIF26A, TTC23L, BTBD8, TLR9, ZDHHC21, C10orf126, KRT20, C1QC, BCL7A, MYH15, FABP1, MBOAT2

Decreased expression (300):
SAGE1, CCK, MYOZ2, GREM2, DAGLB, DIXDC1, TUB, DNAI2, DGKB, OSBP2, CCND3, NBL1, LOC729652, NPC2, MNDA, KLHL26, CRYBB2, ZIK1, TNC, CORO1C, FHDC1, KCNA3, TRIM64, SH3RF3-AS1, ZBTB12,
KIAA0408, CCR8, JSRP1, INVS, HMGA2, KCNE1, LGI2, FLJ30679, ST6GAL2, CCL7, TUSC3, UBE2J2, C10orf90, MAMDC2, RAB39A, HYOU1, MASTL, STX17, MLXIP, LAYN, PDLIM1, SLC46A3, SKINT1L, SASH1, KCNK10,
ADRA1A, SPEM1, ADAMTS3, HOXB1, MDGA1, HRH4, ID1, KCNMB2, PFN2, SCNN1G, CBLN1, LOXHD1, GRIN2A, SON, ZKSCAN5, SPART, FLAD1, CSRP1, SPATA31E1, CPLX1, MKRN3, ANGPTL5, HOATZ, PRICKLE4, AP5B1,
CTSC, ATP6V0B, CHIC2, FGG, GTF2IRD1, SLC7A14, BZW2, UBQLNL, STXBP6, PIP4K2B, NKAIN4, ESM1, FAM107A, EFCAB6, MSR1, TRAPPC1, TEX36, TIRAP, CSK, PDXP, PSMB2, KLK12, RASL10B, XYLB, ABHD2,
WDPCP, GLYATL2, PHLDA1, LANCL2, CATSPERQ, LOC100128035, POU4F3, IL24, PTPN22, LIPF, ZSCAN4, BEND2, VPS53, FGF5, CDHR3, RIC3, CNOT9, SUSD2, DNAJC6, DEFB103B, LY6K, LINC00658, SDC1, CYYR1, ERI3,
SFXN5, FOXN4, ADAMTS16, CHD5, TECTA, PSMD1, PGK2, CCDC93, FZR1, RRM1, LOC650293, MAPK8IP1, CDK5, MAJIN, ZFR, JAKMIP2, GDF9, ZNF560, GBP5, RFX6, CST1, ITPK1, KAT7, SLC29A3, RNF19B,
C1QTNF9, CDC34, POLR3D, WNT2B, COPA, CLXN, MGC15885, USP21, NPAT, CMSS1, KDM8, CDC20B, AP3S2, POLR1E, AQP12A, VEGFC, MTMR7, PICALM, DLG5, CRTAP, IL5, NAT10, AGXT2, APOBR, DHCR24,
GRIK2, HOXA11-AS, DNAH1, AOC2, F2RL1, KLC1, TMEM225, SIGLECL1, FBXW4P1, HNRNPH1, HTRA2, RHPN2, TSNAXIP1, TMC3, RTL3, BMPR1B, HBG1, HSD17B3, ZSWIM2, DNAJC8, SLC12A7, TECTB, MCM2, CLCF1, IMPG1,
RFPL4B, RIMS2, TNFRSF1A, SLC25A3, A1CF, WDR11-DT, PSMC1, KCNA1, CD177, LMAN2L, IL36G, HARBI1, ISX, HPGD, CALN1, FILIP1L, SCGB2A2, HYAL1, SLC7A5, CGA, SPRYD3, CSF2, TLR10, CBX4, LINC00670,
MCHR1, MAT1A, ATP2A1, MLIP, CLPTM1L, RIOX1, GPRC5A, ABCE1, SH3GL3, SASS6, PPY2P, DCLK2, SAXO4, HSFY2, STOML3, SORBS1, APBB1, KNDC1, LRSAM1, PXDC1, C3orf52, TTN, PHOX2B, CAV1, KCNIP2,
SNX9, UBE2T, FGA, FLJ32255, ZNF827, TFG, KCNA6, LOC100128176, LOC100507140, PMP2, HGS, RAB6B, STK11, NYAP1, EBF3, ZCCHC13, MYO16, UBXN11, MICB, TMEM198, CCBE1, POTEE, CORIN, WNT8A, CCR6,
TWIST2, CAMK4, SGPL1, SNAPC5, TNS3, WNK3, PYGO1, CDRT15, TTC17, GPR61, TKTL2, AP4E1, MYH7B, TENT5D, PCDH7, SDR9C7, PNMA3, SYNGR2, P4HA2, DSG1, CIMAP1C, TCF4, UBL4A, BTK, DIAPH1

Study: GSE40844
Link: http://www.ncbi.nlm.nih.gov/geo/query/acc.cgi?acc=GSE40844
